Organism: Rattus norvegicus
Source: Enrichr library DrugMatrix
Set type: genes differentially expressed in rat or human cells and tissues after a compound
Resource: https://ntp.niehs.nih.gov/drugmatrix/

Up-regulated or higher (307):
Slc4a4, Btg2, Cops9, Hrk, Kynu, Acox1, Rpl23, Tspan12, Smpd1, Serpina3n, Cltc, Ca3, Rpl12, Psmb3, Cyp17a1, Cpt1a, Igfbp2, Vdac2, Ssr1, Tyrobp, Cxcl1, Cxxc5, Rps3a, Prkar2a, Wfdc2,
Tsku, Pck1, Eif5, Clu, Emc3, Nudt4, Skap2, Timm10, Cpne8, Tmed7, Plg, Dnajc3, Ddx6, Creld2, Alb, Eif3g, Nipsnap1, Slc38a2, Erp29, Pdia5, Dnajb9, Ccl22, Uso1, Srsf5, Eif4a1,
Col4a1, Ndufb8, Kdelr2, Ephx2, Atp5mc2, Sert1, Clic2, Dio1, Psma2, Prdx4, Fem1b, Arf4, Icam1, Eif3h, Tat, Rnf128, Hadh, Rps19, Glmp, Mbl1, Carhsp1, Iars1, Rps17, Pgam1, Cebpd,
Tbca, Slpi, Fads1, Fst, Chrnb3, Vps29, Sub1, Cd302, Rpl6, Klkb1, Acadvl, Psma6, Psma5, Ppm1b, Tgm2, Apoa1, Hacd2, Ehhadh, Degs1, Ywhah, Psmd6, RT1-Da, Farsb, Cdc42, Chac1,
Ceacam1, Retreg1, Mme, Klf6, Rbis, Upb1, Tmed10, Lman1, Lig1, Spcs3, Amfr, Fuca1, Tor1aip1, Tmem256, Apoa5, Tmem14c, Nit2, Fth1, Ctsl, C3, Nedd4, Sar1b, Acox2, Itih4, Egfr,
Dnase1l3, Tmem176a, Mrpl17, Fmo1, C4bpb, Pfkfb1, Ldha, Apoe, Acsm2, Slc2a2, Zfp36l1, Gstm1, Rraga, Mrpl16, Gprc5c, Lsm5, Cd74, Lypla2, Fgb, Copz1, Rps20, Tmem134, Lcn2, Rheb, Tpt1,
Marchf6, Slc16a1, Acta2, Npc2, Cdc50a, Mtarc1, Hnrnpm, Jam2, Pdlim1, Slc10a1, Tm9sf2, Mtarc2, Akap4, Mat1a, Nme1, Cyp51, Pttg1ip, Anpep, Tmem205, Pnrc1, LOC685548, Asic4, Samm50, Tmed9, Kat2b,
Sparc, Cdk11bl1, Coa5, S100a9, Clpx, Ncoa1, Cfl1, Col18a1, Pigr, Ephx1, Mdh2, Psme1, Hnrnpk, RGD1561181, Serpina11, Cp, Rpl39, Lrp1, Babam2, Serpina7, C9, Stat3, Igfbp3, Itih3, Emc10,
Fkbp11, Larp7, Pigu, Cnot10, C2, Dcn, Prdx1, Rbp1, Il1b, Cstb, Ets2, Gda, Nudt21, Nfe2l2, Smad5, Tuba1b, Plac8, Sorbs1, Minpp1, Eln, Slc26a8, Me1, Serping1, Slc37a4, Psmd11,
Unc50, Sdcbp, Rps6, Enc1, Calm2, Orm1, Sod2, Tgoln2, Ugdh, Psmd2, Uqcrc2, Mogs, Clk4, F5, Tram1, Nherf1, Serp1, Rack1, Rps11, Zeb1, Prodh2, Ube2g2, Rmnd5a, Slc22a7, Apcs,
Irf2bpl, Tle5, Hrg, Znrf1, Fndc3b, Itpa, Kansl2, Galnt2, Scp2, Rps15, C1qbp, Pcolce, Adh1c, Cdo1, Ctsc, Aspg, Polr1h, Lamtor1, A2m, Rps8, Ubl3, Rps10, Cpb2, Tnfrsf9, Hmox1,
Sephs2, Serpina10, Ywhag, Selenof, Masp2, Rpl32, Trap1, Acadm, Cox18, Itm2c, Pcsk6, Psmb9, Wbp2, Ap2m1, Pcbp1, Proc, Hexa, Pla1a, Rpl21, Fcna, Grhpr, Ece1, Pxmp4, Htra1, Ibsp,
Dynll1, Cox19, Copa, Ube2l6, Ybx3, F10, Manf

Down-regulated or lower (293):
Abcb11 Abcb6 Abcc6 Acaa1b Acaa2 Acads Acat1 Acly Acp2 Acsl1 Acss2 Adhfe1 Adora3 Adtrp Auh Ak2 Ak3 Akr1a1 Akr1c14 Akr1d1 Alcam Aldh3a2 Aldh6a1 Anapc11 Ang
Ankrd46 Aox1 Apoa2 Apoc1 Arf5 Arhgef19 Asgr1 Asgr2 Asic3 Atp5f1a Atp5f1c Atp5f1d Atp5mc1 Atp5mc3 Atp5mf Baat Banf1 Bckdhb Bkgd Bsg C18h18orf32 C1s Ca5a Cavin3 Ccdc47
Ccl6 Cdipt Cebpa Cela1 Cfi Chpt1 Cisd1 Cmbl Cmpk1 Comt Creg1 Crym Csrp1 Cth Cul3 Cxcl12 Cyb5a Cycs Cyp1a2 Cyp2a2 Cyp2c11 Cyp2c22 Cyp2c6 Cyp2e1 Cyp3a18
Cyp3a23-3a1 Cyp4f6 Cyp7a1 Dab2ip Dcxr Ddc Diaph1 Dmgdh Dnpep Dram2 Dstn Dus1l Dusp2 Dynll2 Echdc2 Echs1 Eef2 Erlin1 Esd Etf1 Etfb Ethe1 Fabp1 Fabp7 Fahd2a
Fam162a Fasn Fbxo9 Fbxw5 Ftcd Gamt Gc Gcgr Gch1 Gclm Gdi2 Ghdc Gk Glod5 Gls2 Glyatl2 Gnmt Gsta2 Gsta3 Guk1 Haao Hacl1 Hao2 Herpud1 Hmga2
Hp Hprt1 Hsbp1 Hsd17b10 Hsd17b2 Hsd17b6 HSD3B Hspa5 Hspb8 Hspe1 Id2 Inhbe Inmt Insig2 Isca2 Isoc2b Ivd Kank1 Kcna2 Khk Kmo Kmt2b Lamp2 Lcat Ldhal1
Ldhd Lhpp Lias Lipc Macrod1 Map2k5 Mcee Mgst1 Mif Mpnd Mpst Mrpl11 Mrpl15 Mrpl18 Mrpl27 Mrpl9 Mrps23 Mrps24 Mrps33 Mrps35 Mrps5 Msmo1 Mtch2 Mvd Mvk
Mxd4 Naxd Ndfip1 Ndufa5 Ndufb11 Ndufb7 Ndufs7 Ndufv2 Ninj1 Nipsnap3a Nit1 Nlgn2 Nme3 Nr1h3 Nr1h4 Nrep Nt5e Nudt16l1 Oaf Osgin1 P4hb Pabir1 Pacc1 Pah Park7
Pbld1 Pdia3 Pdia4 Pemt Perp Pgap6 Pgk1 Pgrmc1 Phlda3 Pitpnb Plbd2 Pmpca Pon1 Pon2 Popdc2 Ppp1r3c Ppp4r3a Prodh1 Psma1 Psma4 Psmb4 Psmc2 Psmc4 Psme2 Pts
Puf60 Pxmp2 Pyroxd2 Rab29 Rab5if Rai14 Rarres2 Rbm8a Rcbtb2 Rdh11 Retsat RGD1309362 RGD1565157 Rida Rnase4 Rpl10 Rpp14 Rpsa Rrp7a Sars1 Sc5d Sdf4 Sdhb Sdhd Sec11a
Selenop Serpina3c Serpina3m Serpind1 Slc19a2 Slc22a1 Slc22a18 Slc25a10 Slc25a30 Slc27a2 Slc6a13 Smim14 Snw1 Sod1 Ssna1 St3gal6 Stac3 Stard10 Suclg1 Sult1a1 Sult1e1 Sult2a1 Tacr1 Tagln2 Thap3
Timm8a1 Tm4sf4 Tmem150a Tmem53 Tollip Tprg1l Tsc22d1 Tst Tubb4b Ube2b Ubl4a Ugp2 Uqcrh Urah Vegfa Vkorc1 Vps51 Vtn

Gene set: Sildenafil-2.5 mg/kg in Water-Rat-Liver-5d
